Gene set: Up-regulated Genes In The Heart Of Dox Treated FRDAkd Vs WT Mice At 12 Wk GSE98790
Species: Mus musculus
Database: Enrichr library HDSigDB Mouse 2021
Study: GSE98790
Set type: gene signatures collected for Huntington's disease research
Resource: https://www.hdinhd.org/

Genes (427):
Abca7 Acer3 Acsl5 Actb Adamts2 Adgre1 Ahnak2 Ahsp Aif1 Aldh1a7 Aldh3b1 Alg5 Alox5ap Anln Anxa2 Anxa3 Anxa5 Ap2b1 Apod Apoe Arf3 Arhgap30 Arhgap45 Arhgdib Arl11
Arl6 Arl6ip1 Arl8a Armcx3 Arpc1b Arpc5 Arrdc4 Arsb Asah1 Asns Atp1b3 Atp6ap2 Atp6v1h Aup1 Axl Bgn Bhlhe40 Bicc1 Bin1 Birc5 Blvrb Bmp1 Bola2 Bpifa5 Bpifb1
Btk C1qa C1qb C1qc C4b Capg Carhsp1 Cask Casp1 Cbr3 Ccl2 Ccl3 Ccl4 Ccl7 Ccl8 Ccn2 Ccn4 Ccn5 Ccnb1 Cd300ld4 Cd44 Cd52 Cd53 Cd68 Cd82
Cd84 Cdc20 Cdc42se1 Cdca3 Cdca7 Cdk1 Cdr2 Cdt1 Cenpl Cercam Cetn3 Cfp Ch25h Cib1 Cibar1 Clec4d Clic6 Clu Cmtm3 Cmtm7 Col14a1 Col16a1 Col1a2 Col3a1 Col4a2
Col5a1 Col6a1 Col6a2 Coro1a Cotl1 Cox6a1 Cox8a Cpxm1 Crct1 Csf1r Cstb Ctsb Ctse Ctsk Ctsz Cxcl16 Cxcl3 Cyb561 Cyba Cybc1 Cyp1b1 Dab2 Dhrs7b Dpp7 Dpysl3
Dtymk Dynll1 Dynlrb2 E2f2 Ecm1 Ednrb Eef1a1 Efemp2 Egfr Egr1 Eif4a1 Emb Emp1 Emp3 Endod1 Evi2a F2r Fam111a Fam114a1 Fbln2 Fcgr2b Fcmr Fen1 Fermt3 Flna
Folr2 Fos Fstl1 Fxyd5 Fxyd6 Gadd45g Gas6 Gask1b Gclm Gdf15 Glipr2 Glrx Gltp Gmfg Gnb1 Gng2 Gnptg Golm1 Gp1bb Gpnmb Gpx1 Gpx7 Grn Gypa H2ac12
H2ac4 Hexb Hgsnat Hk3 Hmgn3 Hmox1 Hvcn1 Icam1 Ifi30 Ifitm2 Igf1 Igf2 Igf2bp2 Igfbp4 Igfbp7 Itgbl1 Junb Kcnab2 Kel Kif22 Klf1 Klhl6 Lat2 Lcn2 Lcp1
Lgals3 Lgals3bp Lgmn Lhfpl2 Lig1 Litaf Lmna Lmnb1 Lox Loxl1 Lpar1 Lpxn Lrp12 Lsp1 Ltf Lum Lxn Ly86 Ly9 Maged2 Man2b1 Mcm4 Mcm5 Mcm6 Medag
Meox1 Mfap2 Mfap4 Mfap5 Mfge8 Mfsd1 Mgst1 Mllt11 Mmp14 Mmp2 Mmp3 Mns1 Mob3a Mpp1 Mrc1 Ms4a7 Msn Mxra8 Myl6 Myo1f Ncf4 Nckap1l Necap2 Nfe2 Nfkbiz
Nhp2 Niban2 Nme1 Nme5 Nmral1 Nnmt Nop58 Nppb Nrros Nubp1 Nudt5 Nupr1 Nusap1 Olfml1 Olfml3 Osmr P2ry13 P2ry6 Pacrg Pamr1 Panx1 Paox Pbk Pcolce Pf4
Phlda3 Pip4k2a Pla2g15 Plac8 Pld4 Plek Plekho2 Pmp22 Pnp Pon2 Pon3 Ppic Ppp1r15a Prc1 Prcp Prdx4 Prelid1 Prelp Prkcb Pros1 Ptbp1 Ptgis Ptn Ptpn6 Rab15
Rab32 Rab5c Rab7b Rab8b Rap1b Rbm3 Rbms3 Reg3g Reln Rexo2 Rgs10 Rhoc Rnase4 Rps26 Rps6ka1 Rras Rrm1 Rsad2 Rsph1 S100a11 S100a13 Samd14 Sash3 Sat1 Scamp5
Scara3 Scarf2 Scgb3a1 Scgb3a2 Sdcbp Sec61b Sec61g Selenof Selenop Serp1 Serpinf1 Serping1 Sfrp2 Sftpd Sh3bgrl Sh3bgrl3 Sh3bp2 Shc1 Shisa5 Sirpa Sla Slc11a1 Slc1a3 Slc25a37 Slc38a5
Slc40a1 Slc48a1 Slc4a1 Slc7a5 Smim41 Snx10 Soat1 Socs3 Spag5 Sparc Spg21 Sphk1 Spic Sprr1a Srd5a3 Sri Srm Srpx Srpx2 Srsf6 Srxn1 Ssr4 St6gal1 Stab1 Svep1
Sytl2 Tbxas1 Tcf21 Tcirg1 Tgfbr1 Tgfbr2 Thbs2 Thy1 Timmdc1 Timp1 Timp2 Tipin Tk1 Tlr2 Tlr7 Tmem100 Tmem119 Tmem176a Tmem176b Tmem43 Tmsb10 Tmsb4x Tnxb Top2a Tpm4
Trem2 Trim10 Triqk Tspan32 Tspo Tuba1a Tubb2b Tubb6 Txndc5 Tyms Tyrobp Uap1l1 Uck2 Uhrf1 Unc93b1 Vasn Vat1 Vcam1 Vegfd Vim Vkorc1 Vsig4 Was Wfdc2 Wipf1
Ywhaz Zyx
